Differentially Expressed Soluble Proteins In Hippocampus Of 12 Wk R6/2 Mice PXD004973
Homo sapiens, Enrichr library HDSigDB Human 2021

Set type: gene signatures collected for Huntington's disease research
Resource: https://www.hdinhd.org/

Genes (443):
ABHD14B, ABI1, ACE, ACVR1B, ADAM11, ADAM22, ADAT1, ADD3, ADGRE2, ADGRE5, AGTRAP, AHCTF1, ALDH5A1, ALS2, AMFR, AMMECR1, ANAPC1, ANKRD13B, ANKRD34B, ANLN, AP4S1, APPBP2, AQP1, ARAP3, ARHGAP12,
ARHGAP39, ARHGEF2, ARPIN, ASAH2, ATP2B1, ATP6V1G2, AZI2, B3GALT5, B4GALNT1, B4GALT5, B4GALT6, BAALC, BBC3, BCL11A, BEX1, BEX2, BIN3, BLMH, BRD7, BRMS1, C1GALT1C1, C2CD2L, CACNA1G, CALCRL, CALU,
CAMK1, CAMK2N1, CAMKV, CASKIN1, CASP12, CBFB, CCDC187, CCNB2, CCR1, CCT7, CD164, CD200R1, CD200R1L, CDC20, CDC26, CDC7, CDH22, CDKL5, CDV3, CENPH, CHAC2, CHAF1A, CHRAC1, CHST11, CHST12,
CIRSR, CLDN10, CLEC4E, CLINT1, CLK2, CLN6, CLTA, CLU, CNBP, CNKSR2, CNOT10, COL15A1, COMP, COX7C, CRLF1, CROT, CRYBG3, CTAGE1, CTAGE15, CTAGE4, CTAGE6, CTAGE8, CTAGE9, CTSD, CX3CR1,
CYB561D2, CYCS, CYCTP, CYP2C18, CYP2C19, CYP2C9, DBN1, DCAF8, DDX17, DDX24, DDX5, DEAF1, DENND6A, DGKZ, DLAT, DLD, DLGAP4, DMAC1, DNAJB7, DNAJC1, DNM1L, DOCK4, DOLPP1, DPF1, DPP4,
DTD1, DYNC2I2, EEF1D, EFHD2, EFR3A, ELF2, EMB, EMC1, EPB41L3, EPM2A, ERCC1, ERI3, EXOSC7, FAM107A, FAM171A1, FAM219A, FAM76A, FBP1, FBP2, FBXL6, FBXW4, FERMT2, FHIP1B, FHL1, FLAD1,
FRAT1, FRAT2, FRMPD3, G6PD, GABRB3, GABRG1, GAL3ST1, GEMIN4, GIT2, GK2, GLG1, GMPS, GPCPD1, GRB14, GSTM1, GSTM5, GTF2H2, GTF2H2C, GTF2H2C_2, GUK1, GZF1, HADH, HAL, HDHD5, HEXIM1,
HGSNAT, HIC2, HNRNPF, HRG, HSP90B1, HSP90B2P, HSPA1A, HSPA1B, HSPE1, IMMT, IMPA1, INPP5E, INTU, IQSEC2, ISOC2, ITFG1, ITGB1, ITPKA, ITSN1, KCNIP3, KCNJ2, KCTD10, KHNYN, KIAA1217, KIF9,
KIFC2, KLF13, KSR1, LARP7, LAT2, LDB3, LIMK1, LRIF1, LRIG1, LRP8, LXN, LYNX1, LYNX1-SLURP2, MACF1, MACO1, MAD2L1BP, MAGEH1, MAK16, MAP2K6, MAP3K12, MAP4K4, MAP7D2, MARCHF7, MARK3, MAST3,
MATN2, MCM3, MCUB, MECR, MIA2, MID2, MINK1, MITD1, MLIP, MMP16, MOSPD1, MPG, MPV17, MRPL10, MRPS15, MSL3, MSRB1, MSTO1, MYO10, MYO5B, NAB1, NAB2, NAIP, NAV3, NBN,
NDE1, NEK1, NEK7, NFKBIA, NGB, NIN, NIPA2, NIPAL1, NKAIN3, NKIRAS1, NLRP1, NMNAT3, NOS1, NOSIP, NOSTRIN, NPAS3, NR4A3, NRBP2, NRP2, NT5DC3, NUFIP1, NUMBL, NUTF2, NXT1, OAS1,
OLIG1, ORC1, OSTC, OSTM1, P2RY6, PALLD, PAQR9, PARD6A, PCDH1, PCM1, PEX10, PEX5L, PGAP1, PGK1, PGP, PHF1, PHF11, PHF23, PIGN, PIK3R5, PIKFYVE, PIN1, PIP4K2A, PLEKHB2, PLPPR4,
PMCH, PMCHL1, PMCHL2, PMPCB, POT1, PPP1R9B, PRC1, PRKN, PRMT1, PRPF38A, PRR5, PSMC5, PSME3, PSMG1, PTAFR, PTDSS2, PTPMT1, PTPRN2, PTS, PUS3, RAB39A, RAB3IL1, RAC2, RAD1, RAD9A,
RALGPS2, RAMP1, RBM47, RDH14, RECK, RGS1, RGS14, RHOJ, RNASE4, RNF139, ROR2, RPA2, RPH3A, RPL24, RPP38, RPS6KA3, RPS6KA6, RSBN1L, RSU1, RTCA, RUVBL1, S1PR3, SAE1, SCNM1, SCYL3,
SEC23A, SEPTIN3, SERPINA3, SIGLEC1, SIGLEC24P, SIGLECL1, SLC22A5, SLC25A3, SLC25A34, SLC40A1, SLC45A4, SLC7A14, SLC8A2, SLCO1A2, SLFN12, SLFN12L, SLURP2, SMAD9, SMIM1, SMYD3, SNAP25, SOX14, SOX15, SPAG6, SPTBN2,
SPTLC1, SREBF1, SREBF2, SRSF10, SRSF3, STXBP6, SULT1E1, SYNCRIP, SYNGAP1, SYT10, SYT12, SYT9, TACC3, TAF4, TAS2R4, TAX1BP1, TBCK, TET2, TGS1, THAP11, TLR2, TMEM120A, TMEM259, TMEM59, TMEM70,
TMEM87A, TMPRSS11CP, TMPRSS13, TMPRSS5, TNC, TNNC2, TNNI1, TOB2, TOM1L2, TOR1AIP2, TP53RK, TPM1, TRAPPC5, TRERF1, TRIP10, TSC22D3, TSN, TTC39B, TTYH2, TXLNG, UBE2J1, UBE2J2, UCHL5, UCN, VAMP2,
VAMP5, VPS53, VPS8, VSTM2B, WBP2, WDR53, WWC1, XPNPEP1, XPOT, YBX1, YBX3, ZBTB32, ZC3HC1, ZFAND2A, ZFYVE16, ZNF319, ZNF593, ZNF644
